Gene set: Dysgenesis Long-Lasting Prenatal Dehp GSE86837 1
Species: Mus musculus
Database: Enrichr library RNAseq Automatic GEO Signatures Mouse
Study: GSE86837
Set type: genes differentially expressed between conditions of a GEO RNA-seq study

Up-regulated or higher (250):
Cpxm1 Peak1 Ccr2 Cd3e Sp1 Fmnl2 Akap6 Lrrn4cl Igha Pias3 Zfp1007 Mettl4-ps1 Siglec1 Ddx60 Col6a5 Gpc3 Cybrd1 Tap1 Runx1t1 Wipf3 Clec9a Tnfrsf1b Appl1 Stxbp1 Gm15793
Rbms1 Pou2f1 Galnt15 Ms4a4d Hpgds Pdgfrb Crtc3 Ogn Dock5 Fscn1 Pkia Cd28 Gm12250 Fcrl2 Dpep2 Rspo1 Pltp Abca9 Pkhd1l1 Ctsc Gbp2b Fras1 Ndrg1 Tmem86a Mplkipl1
Gvin3 H2-M3 Cd74 Hmcn1 Tnfrsf14 H2-T10 Trdn Plxna4 Gpr141b Fyn Nr1d1 Prelp Clec4a1 Ciita Tram2 Adamts12 Gm43302 Gm21970 Parvb Rab23 Plpp3 Zfpm2 Gm44790 Txlnb Csgalnact1
Elf1 Gm20547 Top2a Xirp2 Cd3g Gm8159 Adgrg2 Zfp521 Tmem184b Scn4b Glis2 Epha3 Cdh11 Sned1 Tns3 Rpl10-ps1 Timp2 Laptm5 Tgtp1 Stard8 Abi3bp Abcd1 Sp100 Hlx Gbp2
Ifi203 Upk3b Myrf Fam78a Maf Rnf213 Zfp395 Dock10 Irf8 Myot Msn Fsd2 Snx2 Capza1 Nubpl Frmd4b Nfix Nfya Zeb2 Mmp9 Nlrc5 Sema3a Gm4841 Flrt2 Gm11434
Scn7a Bmp2k Scpep1 Clec4a3 Nrxn2 Gas1 Lox Tor3a Fzd4 Ubb-ps Rnf150 Gm10600 Omd Oas1g Zmiz1 Gpr39 Rpl30-ps9 Fbln1 Pds5b Gm6563 Gm7666 Atp1a2 Gm7609 Gm13301 Rgl1
Wasf2 Wipf1 Ccl8 Mras Meis1 Gas7 4930522L14Rik Tgtp2 Gm2163 Xpr1 Ifi205 Cxxc5 Lmo2 Chp2 Cbl Rb1 H2-Eb1 Cd180 Ifi203-ps Tmem175 S1pr2 Ehd4 Cd200r1 Slfn8 Samhd1
Gbp4 Clec12a Pcdh18 Npr1 Pde4b Gas6 Apbb1ip Ccl21a GM14548 Gm9800 Muc16 Bnc1 Mpdz Gm3685 Cd55 Pdgfrl Nr2f2 Tgfbr3 Pde3a Shisa2 Cr2 Dcn Gpm6a Ifit2 Gm10232
Gucy1a1 Antxr1 Csf1 Grn Itgal Cdon Lcp2 Pknox1 Gm5869 Tbc1d2b Spi1 Sulf1 Adamts5 Gbp9 Mpeg1 Mef2c Arhgef6 Sdc3 Nup153 Ccn4 Fmnl1 Lum Unc93b1 Hmgb1-ps2 Irf2
C7 Pigx S100a4 Gvin4 Pkdrej C1qc Slc14a1 Ripor3 Inf2 Svep1 Gng10 Il2rg Fmo2 BC023105 Rbfox1 Mindy2 Gria3 Ppp1r3a Ms4a4c Mn1 Gabra3 Ly9 Bgn Zbed6 Gbp7

Down-regulated or lower (250):
Gm21182, Nudt5, Mbd1, Fbrsl1, Reg2, Ndufc1, Zfp692, Gm4332, Rps10, Rpl18, Pdcd5, E4f1, Mup17, Mmaa, Myl6, Mrpl54, Brf1, Rpl27-ps3, Ppp1r14b, Gmppa, Rbm8a, Adat3, Rps11, Rrp1, Tjap1,
Xlr3a, Romo1, Zc3h10, Exoc3, Gm12346, Slc3a2, Zfp219, Igbp1, Arvcf, Rplp0, Trmt2a, Saa1, Acbd4, Psmb1, Zfp612, Ddit4, Sumf2, Adamts1, Gm15190, Guk1, Slc9d1, Myo15b, Usp50, Cul9, Capn8,
Cebpb, Rpl35, Ndufa7, Snrnp25, Eif2s3y, Dapk3, Trit1, Trappc2l, Acnat2, Hypk, Zfp582, Zfp553, Dvl1, Tssc4, Ier2, Sugp1, Timm17b, Atp5if1, Fgl1, Ost4, Fbxw4, Zfp959, Bex2, Marchf2, Mrpl51,
Erdr1x, Abhd11, Plin3, Cxcl1, Cdk5, Hacl2, Skp1, Cacna1b, Vash2, Abhd17b, Jun, Cops9, Gm10288, 1810049J17Rik, Mrps27, Hook2, Per1, A630073D07Rik, Sphk1, Unc45a, Nfkbia, Gm9762, Prpf31, Rpl21, Shroom1,
Mrpl50, Rec8, Slc2a3, Gtpbp3, Pabpc4, Pak1ip1, Ubl5, Brk1, Dda1, Gemin2, Ccdc12, Gm10163, Selenok, Mt2, Wdr73, Use1, Ndufb8, Gm19680, Pbdc1, Hspb8, Aen, Junb, Mrpl52, Pim3, Coq10b,
Smpd2, Rpl36a, Uqcr11, Ppp1r14a, Casz1, Mup15, Tmsb15b1, Creld2, Fgfbp3, Riok3, Ptgs2, Fos, Cblb, Eif3m, Bloc1s4, H4c17, Zscan12, Atox1, Hepacam, Sec61b, Orm2, Rbm8a2, Rpl3, Ccdc162, Gm13453,
Wdr38, Lrrc45, Sorcs3, Sarnp, Lemd2, Gm38237, BC005624, Exo1, Nat9, Tpt1-ps3, Trmu, Zc3h8, Arfip2, Ttc39a, Zfp972, Rad51ap1, Gm10731, Snd1, Rpl38, Mrpl36, Rps6, Ogfod2, Rpl31, Exoc3l4, Cdkn1a,
Ppp1r15a, Pdzd11, Vma12, Gm5801, Uqcr10, Uba52, Tmem205, Cd2bp2, Comtd1, Mrps26, Pdcd5-ps, Atp5f1c, Mfsd2a, Gm2539, Trmt1, Chek2, Asph, Pnkp, Srcin1, Dnajb11, Kbtbd8, Nle1, Ndufb11, Rps7-ps3, Mif4gd,
Cox4i1, Med29, Ndufb7, Mettl3, Psmd4, Rps16, Gm14524, Mt1, Rps28, Col7a1, Alkbh1, Gm21663, Snrnp70, Gm12226, Rplp2, Polr2l, Gm6444, Uba52rt, Rpl23, Socs3, Nr4a1, Lama1, Saa2, Mmp27, Wdr55,
Trim14, Srsf3, Naca, Atf3, Cbr1, Sdf2l1, Tardbp, Eef1b2, Psmb3, Becn1, Uqcrh, Prl8a1, Psme3ip1, Haus4, Steap4, Etfbkmt, Rpl6, Meis3, Gm7899, Rps14, Fam149b, Moxd1, Bpnt1, Snip1, Bud23
